LJP005 HS578T 3H-dasatinib-3.33
Homo sapiens, Enrichr library LINCS L1000 Chem Pert

Set type: genes differentially expressed after treatment with a drug or compound
Resource: https://clue.io/

Up-regulated or higher (26):
- A2M (alpha-2-macroglobulin)
- ABAT (4-aminobutyrate aminotransferase)
- CDKN2C (cyclin dependent kinase inhibitor 2C)
- CEBPD (CCAAT enhancer binding protein delta)
- CFI (complement factor I)
- CHI3L1 (chitinase 3 like 1)
- CLDN10 (claudin 10)
- COLEC12 (collectin subfamily member 12)
- CPVL (carboxypeptidase vitellogenic like)
- CSGALNACT1 (chondroitin sulfate N-acetylgalactosaminyltransferase 1)
- DDIT4 (DNA damage inducible transcript 4)
- DPP4 (dipeptidyl peptidase 4)
- EGFR (epidermal growth factor receptor)
- FXYD2 (FXYD domain containing ion transport regulator 2)
- IGF2BP3 (insulin like growth factor 2 mRNA binding protein 3)
- MAN2B1 (mannosidase alpha class 2B member 1)
- MAP2K5 (mitogen-activated protein kinase kinase 5)
- NDRG1 (N-myc downstream regulated 1)
- NPY (neuropeptide Y)
- PDZK1IP1 (PDZK1 interacting protein 1)
- PPP3CA (protein phosphatase 3 catalytic subunit alpha)
- PSAT1 (phosphoserine aminotransferase 1)
- PSPH (phosphoserine phosphatase)
- RBM47 (RNA binding motif protein 47)
- TF (transferrin)
- TMT1A (thiol methyltransferase 1A)

Down-regulated or lower (39):
TOB1, AMIGO2, HPGD, ETS1, TUFT1, ATP1B1, TFRC, PPBP, GPX2, ADRB2, GADD45B, CYP3A5, BHLHE40, IER3, PLCB4, CPA3, EDN1, KRT18, GRK5, CEMIP2, MS4A1, ZBTB18, CXCL13, JUN, PLAUR,
DICER1, CCL2, TNFAIP3, ID1, CCND1, ETS2, CEACAM6, TBX2, CD36, BAMBI, DUSP14, FABP4, SLC19A2, KLF10
